AMD-11070
Homo sapiens, Enrichr library LINCS L1000 Chem Pert Consensus Sigs

Set type: genes differentially expressed after treatment with a drug or compound
Resource: https://maayanlab.cloud/sigcom-lincs/#/Download

Up-regulated or higher (246):
ABCA3, ACOT9, ADH1B, ADH5, ADIRF, ADK, AHNAK2, AMDHD2, AMIGO2, ANXA4, ANXA5, ARHGAP29, ASL, ASPH, ASS1, ASXL2, ATF3, ATP5MC2, BEX1, BEX3, BTG1, BTG3, CA2, CAMK2N1, CARMIL1,
CAST, CAV2, CCL21, CD36, CD55, CDC20, CDC25B, CDKN1C, CEMIP, CHI3L1, CHMP6, CITED2, CKS2, CLC, CLIC3, CNN3, COBLL1, COL1A1, COL6A1, COL6A3, COL9A3, COPZ2, CORO1C, CPA3, CR2,
CRIP2, CRYBG3, CST6, CTSV, CUTA, CXADR, CXCL14, CYB5A, DBI, DCT, DDAH2, DDT, DEFB1, DKK1, DLC1, DMAC2L, DNAJA3, DNASE1L3, DPP4, DUSP2, DUSP5, EAPP, EBP, EFNB2, ELOVL6,
EMP2, ENPP1, EPB41L4B, FABP4, FAH, FAM162A, FCGBP, FDFT1, FEZ2, FOXD1, FOXF1, FSTL1, GALNT10, GBE1, GJA1, GNAI1, GNG11, GNG12, GOLT1B, GPC4, GPNMB, GPR137B, GRAMD2B, GRB7, GREM1,
GSTM3, GSTZ1, HCFC1R1, HPGD, HSD11B2, HSPA2, HTRA1, ID1, IDI1, IL1R1, IMPA2, INHBB, INSIG1, IRS1, KIF14, KRT19, KRT23, LAMA4, LBH, LMBRD1, LPL, LPXN, LRP8, LRRC17, LSM5,
MAGEA3, MATN2, MGLL, MID1, MMD, MPC1, MSMO1, MT1E, MT1F, MT1G, MT1H, MT1HL1, MT1X, MT2A, MXRA8, NAV2, NEDD9, NMU, NOTCH2NLA, NPTX1, NUP85, NUPR1, OLFML3, PAN2, PAPSS2,
PDCD4, PDLIM4, PEG10, PFDN5, PFKL, PHACTR2, PLA1A, PLAAT3, PLAC8, PLIN2, PLOD2, PLPP3, PLS3, PMEL, PPARG, PPL, PRDX2, PTCH1, PTTG1, PTX3, PXMP2, RAB38, RFTN1, RGS16, RMDN1,
RND3, RNF128, ROBO1, RPA3, RPL29, RPS4Y1, RPS5, RPS6KA2, RRAGD, RRAS2, S100A4, SASH1, SCGB1D2, SCGB2A1, SCML1, SDC4, SEC61G, SEMA5A, SERPINE2, SERPINF1, SF3B5, SGCE, SKAP2, SLC2A1, SLC38A1,
SLCO4A1, SMPDL3A, SMS, SNAI2, SNRPD3, SNRPG, SOWAHC, SPINK1, SPON2, SPRED2, SPRY4, SULT1C2, SUPV3L1, SURF1, TBC1D16, TBX2, TFPI, TFRC, TGFBI, THBD, TIMP3, TIPARP, TMSB15A, TMT1A, TNC,
TNFRSF11B, TNFRSF21, TNS3, TPSAB1, TPST2, TRIB2, TSPAN3, TSPAN4, TXNDC9, TYR, TYRP1, UBR7, UGP2, UST, VEGFA, VTCN1, VTN, WASHC3, WDTC1, ZBTB20, ZMIZ1

Down-regulated or lower (247):
A2M, ABCC5, ADAM23, ADCY7, ADORA3, AICDA, AKAP7, AKIRIN1, ALDH1A2, AMACR, ANKRD17, AQP3, ARG2, ARHGEF3, ARID1A, ARL2BP, ARPP21, ARRB2, ATAD2, ATP1A2, AZU1, B4GALT6, BRD2, C1QA, C2CD2,
C3AR1, CABYR, CALB1, CANT1, CARTPT, CASP10, CCDC86, CCL18, CCL5, CCR1, CCT3, CD14, CD163, CD4, CD53, CD84, CD99, CDCP1, CDH10, CERS6, CHTOP, CIT, CKM, COCH, COL15A1,
COL4A5, COL4A6, COPA, CPB1, CSF1R, CSPP1, CTSS, CTSZ, CX3CR1, CXCL1, DACH1, DAPK1, DDX5, DESI1, DHRS2, DLK1, DMD, EDEM3, ELK3, EPB41L3, ERBB3, ERG, ESR1, EVI2A, F13A1,
FAM120A, FBXL12, FBXL5, FBXO11, FCGR2C, FEZ1, FKBP1A, FLI1, FPR3, FRMD4B, FYB1, GALNT14, GASK1B, GHR, GIMAP4, GIMAP6, GLG1, GPC5, GPR88, GRIA2, HDAC4, HERC5, HIP1, HMOX1, HOMER3,
HSP90AA1, HSP90B1, HSPH1, HYOU1, IARS2, IKZF1, IL17RA, IL27RA, IL32, ITGAM, ITM2A, ITPR1, KCTD12, KCTD13, KIAA0753, KLF2, KLHL41, KLK3, KPNA4, KRT13, KRT15, LAIR1, LAPTM5, LCN2, LCP2,
LDB3, LGR5, LILRA2, LPAR6, LTF, LYZ, MAML1, MAP7, MAPK10, MCOLN1, MEF2C, MERTK, MIS18BP1, MKNK1, MLF2, MMRN1, MS4A4A, MS4A6A, MSLN, MSMB, MSX1, MYBPC1, MYD88, MYH11, MYH3,
MYL1, MYOT, MYOZ2, NAA15, NAAA, NBPF10, NCKAP1L, NDFIP1, NECAP1, NELL2, NFE2, NIP7, NR0B1, NRGN, NRXN3, OAS2, OAS3, OLFM1, ORC6, PCSK1, PDE4B, PDE4D, PIEZO1, PIP, PLA2G2A,
PLAGL2, PLAUR, PLD3, PLTP, PPIG, PRAME, PRKACA, PRKACB, PRKAR1A, PRNP, PRSS21, RAB5C, RAC2, RAD51AP1, RAMP1, RBM34, RCBTB2, RGCC, RHOB, RNASE3, RPRD2, RUSC1, S100A8, SAMHD1, SCG2,
SCRG1, SLA, SLC12A5, SLC25A14, SLC2A5, SLC39A6, SLC44A4, SLC6A8, SLN, SMPX, SNAP25, SNCA, SNX10, SORBS2, SPAG1, SPINK2, SPINT2, SPP1, SRC, STAR, SUB1, SULF1, TBC1D31, TBC1D9B, TCEAL2,
TESC, TIMP1, TKTL1, TLK2, TLR2, TLR4, TM6SF1, TNFSF10, TNFSF4, TRAPPC3, TRPM4, TXNIP, TYROBP, UBP1, UFC1, VCAN, VLDLR, VNN1, VSIG4, WIF1, XAF1, ZEB2
